# Atorvastatin DB01076 human GSE11393 sample 3196

Organism: Homo sapiens
Source: Enrichr library Drug Perturbations from GEO
Set type: genes differentially expressed after treatment with a drug or compound
Resource: http://www.ncbi.nlm.nih.gov/geo/

Up-regulated or higher (297):
ACP3, ADA2, ADGRG3, ADIPOR1, ADORA2B, AGTPBP1, AHNAK, AHSP, AKR1C2, ALAS2, ALDH1A1, AMPD2, ANG, ANXA3, ANXA4, APOBEC3A, AQP9, ASGR1, ASGR2, ATF3, BACH1, BAHCC1, BANK1, BLVRB, BPI,
BST1, C1QB, C3AR1, C5AR1, CCL20, CCRL2, CD163, CD1A, CD1D, CD302, CD33, CD36, CD38, CD46, CD55, CDA, CDC42EP3, CDKN1C, CEACAM8, CEBPD, CFAP45, CHAC1, CHPT1, CHST15, CKLF,
CKS2, CLASRP, CLC, CLEC7A, CPA3, CR1, CRISPLD2, CSF3R, CST3, CTSC, CTSK, CTSZ, CXCL2, CXCR2, CYB5R4, CYP4F3, DCSTAMP, DDIT3, DEFA3, DEFA4, DENND1A, DENND5A, DIAPH2, DISC1, DOCK2,
DPEP2, DPYD, DRC9, DUSP1, DYSF, EDN1, EFNA3, EGR1, ENTPD1, EPB42, EVI2B, F3, F8, FAM8A1, FAR2, FCER1A, FCGR2A, FCGR2B, FCGR3B, FES, FFAR2, FGL2, FGR, FKBP1B, FLI1,
FNDC3A, FOS, FOSB, FSTL1, G0S2, G6PD, GAA, GAB2, GABBR1, GCA, GLUL, GM2A, GNA13, GPR35, GPX3, GSR, GSTK1, HAL, HBD, HBG2, HBQ1, HCAR3, HES1, HIPK3, HLA-DMB,
HP, HSPBAP1, IFI44, IFI44L, IFI6, IFIT1, IFIT2, IFITM2, IFITM3, IL1R2, IL1RAP, IL4, IL6, IMPA2, IMPDH1, IQSEC1, ISG15, ISG20, ITGB2, KLF3, KLF4, LAMB3, LCN2, LCP2, LFNG,
LGALS2, LGALS3BP, LIF, LILRA2, LILRA3, LIN7A, LIPA, LMTK1, LOC100507284, LONRF3, LST1, LY6E, LYSET, MALT1, MAN2A2, MAP3K2, MAPK8, MCTP1, MCTP2, MGST2, MIR124-1HG, MMP8, MNDA, MPHOSPH6, MS4A4A,
MS4A6A, MTARC1, MTMR11, MX1, MX2, MXD1, NAMPT, NAPG, NCF1, NCF1C, NFIL3, NINJ1, NOD2, NOTCH2NLA, NPL, NR4A3, ORM1, OSM, P2RY13, PAK1, PCBP4, PEMT, PGLYRP1, PI3, PLBD1,
PLPP3, PLSCR1, PLXNC1, PPARG, PPCDC, PPP3R1, PRCP, PRKCB, PRMT2IP, PTGES, PTGS2, PTX3, PYCARD, PYGL, RAB5C, RAB8B, RABGEF1, RALYL, RAP1GAP2, RASSF2, RBM47, RDX, REEP4, RIPOR1, RIT1,
RNASE2, RNASE4, RNASE6, RRAD, RRH, RSAD2, RTN3, S100P, SALL2, SAMHD1, SCPEP1, SCYL2, SDS, SECTM1, SERPINF1, SERPING1, SH3BGRL, SH3BP2, SH3BP4, SIGLEC5, SLC16A5, SLC26A6, SLC2A9, SLC38A12, SLC38A2,
SLC4A1, SMARCD3, SNAI1, SNCA, SNN, SNX10, SPRY2, STX3, STX8, SYN1, SYNJ1, TBC1D2, TBC1D5, TBXAS1, TCN1, TESC, TFDP1, TGM2, THAP9-AS1, THBD, TIPARP, TKTL1, TLR1, TLR4, TLR8,
TMEM176A, TMEM176B, TNFAIP6, TNFRSF12A, TNFSF12-TNFSF13, TNFSF13, TNFSF15, TOR1B, TPCN1, TPK1, TREML2, TRIM22, TSPO, TUBB1, TUT7, UTRN, VEGFA, VNN2, VNN3P, WIPI1, ZNF185, ZNF286A

Down-regulated or lower (303):
AKAP11, LARP4, TSLIG3A, CEP192, KLRF1, WDR73, PSMD3, USP1, PACS1, CLEC2D, TFB2M, ARHGEF3, NAA15, RFC2, CXCL9, SYNJ2BP, ZNF573, LOC100272216, KCNA3, DDX19A, RBM38, MYO1E, CD2, COX20, TESPA1,
MT1E, CXCL11, KLRC1, ALDH18A1, HMG20A, SF1, MTIF2, THUMPD1, PRRC1, PRDX4, PRKCQ, ZNF248, NELFB, RIOX2, ICOS, UCK2, DENR, GPR171, OGFOD1, MORC2, UTP3, MRTO4, GLOD4, MRPS31, SECISBP2L,
MAGEH1, ZFP69B, POP5, IL2RB, RBL1, CRIM1, NUP37, PUS3, GIMAP6, LTB, PRR5L, TRAC, SREK1IP1, PRKAB2, FIP1L1, ZNF45, ZNF721, ANKRD27, LSR, HIKESHI, ADAT1, LRIG1, PAK1IP1, GTF2H4, AP1AR,
SDF4, ZNF324, NEAT1, CAD, IL2RG, MFHAS1, RALA, PRELID3B, CENPU, GSPT2, FYCO1, TYW2, FEN1, RLIG1, MMP1, TRDV3, CLEC16A, SLC30A1, CCR7, RASA3, CREB3L2, HTRA1, FERMT2, ZNF146, ARHGAP19,
NIP7, MINPP1, XPO1, WWP1, GANAB, ZNF7, ERGIC2, COG7, TRIM36, PPP2R5E, EIF5B, IL24, ZNF84, PHACTR4, ZBTB38, LRRN3, MRPL40, DCPH1, BBX, EPRS1, MCM3, PWP1, EBNA1BP2, CXCL6, ABLIM1,
NVL, KLF13, ITK, TXLNA, GTPBP8, CISH, ANKMY2, BATF, COA7, FLNA, SMC3, SESN1, SPOUT1, PLGRKT, RSF1, RUVBL1, MGA, ALCAM, CCL24, TPST1, NEK4, NCKAP1L, SND1-IT1, MLLT3, LEF1,
ATG2B, TNFRSF9, TNPO1, ZNF551, POU2AF1, DDI2, TNIK, SMARCD2, CCT3, ZNF302, CRIPT, QDPR, LPL, MRFAP1L1, NAE1, ETS1, IL36G, ABCB4, NR1D2, ODF2, RCC1L, KIFBP, TNIP3, ZNF132, RDH14,
GREM1, ICE2, SERPINE2, ZBED2, BTBD3, SCRIB, MT1X, MSC, MEN1, ZNF22, MREG, LRRC47, MSH2, IL19, MDN1, RBM28, NME7, ITM2A, LOC100127972, KAT6A, BORA, CCDC47, EMC2, RALGDS, MAGED2,
DAAM1, UBA2, PTMAP5, TMEM260, CXCR3, CD226, NAT10, ACADM, CYSLTR1, CD160, ARMC1, CD59, CD96, ZNF593, HDHD5, ATXN1, PROCR, EEIG1, TWNK, HIRA, NFAT5, PHACTR2, WDR3, MRPS28, MRPL19,
MRPL13, PTK2, ABCB1, FKBP4, ZNF227, SRPRB, CD27, CXCL10, PKIA, ZNF263, TASL, DDX1, GOLGA3, KIR3DS1, GTPBP4, KIF3A, MAVS, EPHA4, MMP10, MAP3K4, MRPL3, GBP1, ANKRD36B, SACS, PLEKHA1,
GLT8D1, MITF, PDIA3, ESF1, H1-10, LXN, ATIC, SDF2L1, SMN2, RORA, LAMP3, CETN3, AKAP12, GFI1, SAC3D1, TFAM, ANKRD46, GUSBP3, SMG1, AK4, TFPI2, CXCL5, CCL23, NT5E, C2orf42,
EIF3B, KLRC3, RAD54L2, TMEM158, LTBP3, CD247, ASNS, UBTF, ZNF140, PUM3, MRPS17, NMRK1, IL7R, CD7, POLE3, ASF1A, CD3G, FLVCR2, CCL22, CNNM3, UBA5, TOMM70, SCG5, SSRP1, GZMM,
CHD8, IRF1, ZNF83

Study: GSE11393
